LJP006 HA1E 24H-BI-2536-0.12
Homo sapiens, Enrichr library LINCS L1000 Chem Pert

Set type: genes differentially expressed after treatment with a drug or compound
Resource: https://clue.io/

Up-regulated or higher (78):
ABHD11, ADAM28, ARL4C, ASRGL1, BCL6, CCDC85B, CFB, CGA, CHGB, CHI3L1, CHST1, CXADR, CYBA, CYP3A5, DHRS3, DNAJC12, ELOVL5, ENPP1, ESR1, ETV5, FCGBP, FOLR1, FYN, G0S2, GPR37,
H1-2, H2AC6, H2BC12, H2BC5, H2BC8, HEXIM1, HMG20B, ITPRID2, KIF14, KIF2C, LCN2, LEF1, LYPD1, MAP7, MMD, MTUS1, NAT1, NEFH, NELL2, NR4A2, NTS, OSBPL3, PAX8, PCSK1, PITPNC1,
PLPP3, PPFIBP1, PRKAR2B, PTGS1, PXDN, RAB31, RARRES1, RGCC, RGS10, RGS2, SCG2, SCGB2A1, SERPINA3, SERPINA5, SEZ6L2, SNAP25, SORBS1, SPON1, SPRY1, STAT3, STXBP1, TBC1D8, TFF1, TOB1, TRIB2,
TSPAN13, USP6NL, ZCCHC14

Down-regulated or lower (144):
- PERP (p53 apoptosis effector related to PMP22)
- PTP4A3 (protein tyrosine phosphatase 4A3)
- MOK (MOK protein kinase)
- PYCR1 (pyrroline-5-carboxylate reductase 1)
- TNNC1 (troponin C1, slow skeletal and cardiac type)
- NAT8 (N-acetyltransferase 8 (putative))
- HMOX1 (heme oxygenase 1)
- TACSTD2 (tumor associated calcium signal transducer 2)
- LOX (lysyl oxidase)
- CXCL9 (C-X-C motif chemokine ligand 9)
- CXCL14 (C-X-C motif chemokine ligand 14)
- THBS1 (thrombospondin 1)
- NEDD9 (neural precursor cell expressed, developmentally down-regulated 9)
- NFKBIA (NFKB inhibitor alpha)
- SULF1 (sulfatase 1)
- EIF1AY (eukaryotic translation initiation factor 1A Y-linked)
- ICAM1 (intercellular adhesion molecule 1)
- MCM6 (minichromosome maintenance complex component 6)
- GBP1 (guanylate binding protein 1)
- LMCD1 (LIM and cysteine rich domains 1)
- TNFAIP3 (TNF alpha induced protein 3)
- F2RL1 (F2R like trypsin receptor 1)
- CXCL10 (C-X-C motif chemokine ligand 10)
- ACAT2 (acetyl-CoA acetyltransferase 2)
- CLIC3 (CLIC family member 3)
- KRT7 (keratin 7)
- SPRR1B (small proline rich protein 1B)
- SFN (stratifin)
- GADD45B (growth arrest and DNA damage inducible beta)
- EDN1 (endothelin 1)
- MCM5 (minichromosome maintenance complex component 5)
- SLC1A4 (solute carrier family 1 member 4)
- LRRC17 (leucine rich repeat containing 17)
- PIM1 (Pim-1 proto-oncogene, serine/threonine kinase)
- KRT6A (keratin 6A)
- MSH6 (mutS homolog 6)
- RPS4Y1 (ribosomal protein S4 Y-linked 1)
- CLDN8 (claudin 8)
- TYMS (thymidylate synthetase)
- AQP3 (aquaporin 3 (Gill blood group))
- CYB5A (cytochrome b5 type A)
- TM4SF1 (transmembrane 4 L six family member 1)
- ARID5B (AT-rich interaction domain 5B)
- ELF5 (E74 like ETS transcription factor 5)
- SLC5A6 (solute carrier family 5 member 6)
- S100A2 (S100 calcium binding protein A2)
- SLC3A1 (solute carrier family 3 member 1)
- KRT14 (keratin 14)
- POSTN (periostin)
- TMEM97 (transmembrane protein 97)
- ME1 (malic enzyme 1)
- SPRR1A (small proline rich protein 1A)
- GSTA1 (glutathione S-transferase alpha 1)
- MCM7 (minichromosome maintenance complex component 7)
- CYP1B1 (cytochrome P450 family 1 subfamily B member 1)
- THY1 (Thy-1 cell surface antigen)
- TAGLN2 (transgelin 2)
- KLF7 (KLF transcription factor 7)
- HMGCS1 (3-hydroxy-3-methylglutaryl-CoA synthase 1)
- CEACAM6 (CEA cell adhesion molecule 6)
- MSMO1 (methylsterol monooxygenase 1)
- TYRP1 (tyrosinase related protein 1)
- RAB25 (RAB25, member RAS oncogene family)
- MRPS2 (mitochondrial ribosomal protein S2)
- MYC (MYC proto-oncogene, bHLH transcription factor)
- WEE1 (WEE1 G2 checkpoint kinase)
- KLF6 (KLF transcription factor 6)
- NOTCH3 (notch receptor 3)
- SLC12A1 (solute carrier family 12 member 1)
- MTHFD2 (methylenetetrahydrofolate dehydrogenase (NADP+ dependent) 2, methenyltetrahydrofolate cyclohydrolase)
- LDLR (low density lipoprotein receptor)
- CDCA4 (cell division cycle associated 4)
- TMEM176A (transmembrane protein 176A)
- CCL2 (C-C motif chemokine ligand 2)
- DEPP1 (DEPP autophagy regulator 1)
- KRT17 (keratin 17)
- NIBAN1 (niban apoptosis regulator 1)
- CCL8 (C-C motif chemokine ligand 8)
- EBP (EBP cholestenol delta-isomerase)
- GINS1 (GINS complex subunit 1)
- SORBS3 (sorbin and SH3 domain containing 3)
- SFRP1 (secreted frizzled related protein 1)
- CALB1 (calbindin 1)
- HOPX (HOP homeobox)
- FIS1 (fission, mitochondrial 1)
- PRSS23 (serine protease 23)
- ITGBL1 (integrin subunit beta like 1)
- IGKC (immunoglobulin kappa constant)
- EGF (epidermal growth factor)
- ANK2 (ankyrin 2)
- DHCR7 (7-dehydrocholesterol reductase)
- HBEGF (heparin binding EGF like growth factor)
- MAPK13 (mitogen-activated protein kinase 13)
- PPIF (peptidylprolyl isomerase F)
- IGHM (immunoglobulin heavy constant mu)
- CD24 (CD24 molecule)
- BHMT (betaine--homocysteine S-methyltransferase)
- INHBA (inhibin subunit beta A)
- NETO2 (neuropilin and tolloid like 2)
- IGL (immunoglobulin lambda locus)
- ERAP2 (endoplasmic reticulum aminopeptidase 2)
- PHGDH (phosphoglycerate dehydrogenase)
- ACTA2 (actin alpha 2, smooth muscle)
- FAS (Fas cell surface death receptor)
- FABP7 (fatty acid binding protein 7)
- IL32 (interleukin 32)
- OLFML3 (olfactomedin like 3)
- PDLIM2 (PDZ and LIM domain 2)
- SOX4 (SRY-box transcription factor 4)
- IMPA2 (inositol monophosphatase 2)
- RCN1 (reticulocalbin 1)
- USP1 (ubiquitin specific peptidase 1)
- KRT5 (keratin 5)
- P3H2 (prolyl 3-hydroxylase 2)
- UMOD (uromodulin)
- GLS (glutaminase)
- IL7R (interleukin 7 receptor)
- DMD (dystrophin)
- SDC1 (syndecan 1)
- TMEM176B (transmembrane protein 176B)
- ANK3 (ankyrin 3)
- PSPH (phosphoserine phosphatase)
- CCL19 (C-C motif chemokine ligand 19)
- CBR3 (carbonyl reductase 3)
- LY6D (lymphocyte antigen 6 family member D)
- MAFB (MAF bZIP transcription factor B)
- GUCY1A1 (guanylate cyclase 1 soluble subunit alpha 1)
- CALD1 (caldesmon 1)
- SQLE (squalene epoxidase)
- ASNS (asparagine synthetase (glutamine-hydrolyzing))
- CFLAR (CASP8 and FADD like apoptosis regulator)
- VCAM1 (vascular cell adhesion molecule 1)
- INSIG1 (insulin induced gene 1)
- IGFBP3 (insulin like growth factor binding protein 3)
- COL5A2 (collagen type V alpha 2 chain)
- WARS1 (tryptophanyl-tRNA synthetase 1)
- CDK1 (cyclin dependent kinase 1)
- ADGRG1 (adhesion G protein-coupled receptor G1)
- TNFAIP2 (TNF alpha induced protein 2)
- CX3CL1 (C-X3-C motif chemokine ligand 1)
- KRT16 (keratin 16)
- KRT6B (keratin 6B)
- XBP1 (X-box binding protein 1)
- NREP (neuronal regeneration related protein)
